NR2F2 knockdown 96h A549
Homo sapiens, Enrichr library L1000 Kinase and GPCR Perturbations

Set type: genes differentially expressed after knockdown, knockout, mutation or overexpression of the named gene
Resource: https://clue.io/

Up-regulated or higher (300):
ABCC9, ADAM3A, ADAMTS6, ADAMTS8, ADRA1A, AGPAT4, AKAP5, ALLC, AP4E1, APC, ARHGEF12, ARL15, ARL2BP, ARSD, ASB1, ASCL2, AVPR2, B3GALT5, BRSK2, BTC, BTF3P11, BTN2A3P, CABP1, CAMTA2, CAPN11,
CCAR2, CD28, CDKL5, CEBPB, CEP164, CFAP46, CFAP74, CHRNA4, CIAO3, CLOCK, CMA1, CMKLR2, COL17A1, COL19A1, CPLANE2, CRACDL, CRHR2, CRYBA1, CTDSPL, CTNS, CYP2U1, DCLRE1B, DCTN1, DELEC1, DHDDS,
DIAPH2-AS1, DLGAP1, DNAJC28, DNM2, DOCK5, DPY19L1P1, DR1, DRD3, DTX3, EIF2B4, EPS8L1, ERICH1, ETV2, EVI5, EXOC7, EXOSC1, FAM13C, FBXO4, FBXO41, FBXW11, FCGR1A, FETUB, FEZF2, FGF21, FLJ13224,
FSCN2, GADD45GIP1, GALNS, GARNL3, GCKR, GCM2, GJB3, GNAT1, GOSR2, GPR31, GPR37L1, GRIK3, GRIK4, GRIN2B, GRK4, GRM7, GSC2, H2BC11, H3-4, H4C7, HERC4, HES2, HEXA-AS1, HLA-DRB4, HOXB8,
HOXD12, HOXD3, HR44, HSD17B1, HSF1, HTR7P1, HUS1, IFNA8, IGLV6-57, JAK3, KCNE1, KCNJ10, KCNJ4, KCNK13, KLF17P1, KLHL22, KPNA6, LAD1, LAMTOR2, LATS1, LBX1, LCOR, LDLR, LFNG, LGALS13,
LIG4, LIMK1, LINC00588, LOC100130354, LRRC3, MAFK, MAGEC3, MAP3K11, MAPK11, MARK2, MAU2, MC3R, MCFD2, MEAK7, MED8, MGAT5, MLLT1, MPIG6B, MPL, MSTN, MTF1, MUSK, MYO5A, MYO7B, NAA60,
NAG18, NDOR1, NEK1, NEUROG2, NEUROG3, NIPAL3, NOL10, NOP14-AS1, NOP16, NPBWR2, NPPC, NRP2, NXPE3, NYX, OCM2, OMP, OPN1SW, OPRM1, OR10H2, OR1A2, OR2J2, OR3A1, OR7A10, OR7E19P, OSGIN2,
PAFAH1B2, PAFAH2, PAPOLB, PATJ, PAX7, PCDH11X, PCDH11Y, PCDHA6, PCYT1A, PDE6C, PDPK1, PDZD7, PFDN6, PHF24, PITPNM3, PKD2L2, PLAA, PLEKHH3, PMCHL1, PML, POU3F3, PPP2R5B, PRAMEF12, PRDM2, PRDM9,
PRKACG, PRKAG2, PRKCG, PSMD2, PSORS1C1, PTH, PTPN21, PURG, PVT1, PYGO1, RAB7A, RAD17, RAD21L1, RAD52, RASAL2, RBBP9, RBMXL2, RHBDL1, RNF216, RNF24, RNF25, RNF31, RNF40, RUBCN, RUFY1,
RUNX1, RXFP3, SEMA3D, SIKE1, SIRT4, SLC25A30, SLC25A42, SLC38A7, SLC49A3, SLC6A20, SLC7A4, SMG7-AS1, SMIM2, SMPD1, SNHG20, SOX1, SOX14, SPATA1, SPATA31F2P, SPICE1, STMN3, SUGP1, SUPT7L, SZT2, TAOK3,
TAP2, TBL3, TBX1, TECTA, TLL2, TMOD2, TNFRSF4, TNP2, TP53AIP1, TRAFD1, TRIM33, TRIM46, TRIP11, TRMT1, TRMT44, TRPM1, TSR3, TSSK1B, TSSK2, TTC22, UBXN1, URB1, USP2, VILL, VPS11,
VPS53, WNT6, XCR1, XIAP, XYLB, ZBTB17, ZFPL1, ZFTRAF1, ZNF174, ZNF205-AS1, ZNF343, ZNF407, ZNF41, ZNF419, ZNF460, ZNF471, ZNF549, ZNF614, ZNF674, ZNF749, ZNF771, ZNF80, ZNF81, ZPR1P1, ZSCAN32

Down-regulated or lower (300):
KSR1, ZNF219, RAD51, SSR2, SYT2, RPS6, CACTIN, GTSE1, BMP8B, EEF1A1, RPL18, ADAM20, USP8, PTTG3P, HTR6, RPL9, DYM, MXD3, FBXW4P1, FUT5, RPL22, C1orf174, PPIA, COIL, RPS18,
REG1CP, RPS29, NACA4P, BTBD7, RHO, RPL30, ZNF280B, NEIL3, TIMELESS, CCNT2, KIR2DS1, TMSB10, SHPK, PCBD1, KRTAP5-8, SNRPA1, RTEL1, RPS19, ASMT, SEMA6B, PLK4, PCDHB12, NPPA, NCAPG, ANXA2,
POLQ, DRC4, RPL4, CENPM, PKMYT1, HCFC1, ACTG1, CDK1, EEF1G, KIR2DL1, CCIN, HNRNPDL, BIN3-IT1, F10, PMS2P2, U2AF2, STK11, NUP214, QPCTL, TOP3A, KIF20B, RPL3, CCDC57, DAPK2, NCAPH2,
TDG, NUDT7, DND1, NEK2, SPPL2B, SUMO4, KIAA0894, CHAF1A, USP22, AURKA, LOC80054, PDIA4, FRS3, ORC6, KIF2C, MCMBP, CEACAM3, ADAM5, FLJ11292, GAPDH, CFAP70, RAX, AOC2, SPN, DTYMK,
ABCD4, FSHR, NDUFA2, RPL13, TTC38, RPS10, EDRF1, SCTR, CETN1, HLA-F-AS1, TMEM97, CCZ1, SIRT5, IPO9, HROB, LOC100506571, NOX5, NME1, RPS27, MAP3K10, PELP1, PIGO, CHRNA10, SYT12, GUCA1B,
CENPF, GJA8, PDCD1, ZFP64, C11orf16, BIRC5, ZNF143, RPL39, DMC1, SLC2A4RG, MUC8, TBC1D29P, MRE11, CHERP, TMEM94, RPS12, ABI2, IKZF4, RPL19, ADH5, GLP1R, GPLD1, VDAC3, CCNB2, POM121,
L2HGDH, TBX6, OSM, MKI67, MBL1P, TP53I11, UBE2C, RPL23A, BRF1, GOLGA2P5, C13ORF41, POLG, ESPN, CIB2, CACNA1I, CNGB3, OPRD1, EPN1, HACL2, AMN, HJURP, FANCA, E2F1, DTX2P1-UPK3BP1-PMS2P11, LRAT,
NR6A1, GTPBP3, GEMIN7, EWSR1, RPSA, SPC25, MADCAM1, TMEM212, RPS20, CROCCP3, DNA2, RPL27, RPL7, MAP7D3, RPS4X, PCLAF, RPS3A, KIF25, BRD8, SUMO2, RPS24, GTF2A2, GSTT4, UNC45A, RPL7A,
PHC3, RPL21, ARR3, PRAMEF11, PNMA3, NPFFR1, NUP54, RCE1, SUV39H1, PAPOLA, OR12D2, C1QBP, KIF18A, CDT1, HNRNPA1, AOC4P, RPS15, TRAIP, CKAP5, P2RY6, RPLP0, RBP3, RPS23, PKD2L1, KIF22,
PRC1, ICMT, POGZ, ASPM, PHLDB1, TPT1, TUB, MORN1, BMP3, MED14, PRDM5, DDR1-DT, KIR2DS5, PDIA2, UCP3, RPS15A, NOCT, OR5I1, BTF3, LOC100507284, TROAP, SPAG5, RPLP1, TRAV8-3, HMX1,
MSH3, SSBP1, HAUS5, FLJ11710, AFF3, BARX2, BUB1, EVX1, KRT8, FAM66D, ATG10, CFL1, CCDC71, RPL32, FSTL4, AMH, QRICH1, RPS16, HOXB3, KCNA4, C10orf95, CENPI, TMCO1, NCAPH, ERCC6L,
HR, PADI1, DRICH1, OCLM, NR2F6, STIL, CNPY4, FOXP3, PLA2G6, LYZL6, SPINT3, GGTLC2, TFAP4, RPS17, GABRR2, RPS13, CCHCR1, B3GNT4, RPL41, CDC25C, LGALS13, DPYSL2, TLE6, BCL2, RPL29
